GPR143
Homo sapiens, Harmonizome dataset LINCS L1000 CMAP CRISPR Knockout Consensus Signatures

G protein-coupled receptor 143. This gene encodes a protein that binds to heterotrimeric G proteins and is targeted to melanosomes in pigment cells. This protein is thought to be involved in intracellular signal transduction mechanisms. Mutations in this gene cause ocular albinism type 1, also referred to as Nettleship-Falls type ocular albinism, a severe visual disorder. A related pseudogene has been identified on chromosome Y. [provided by RefSeq, Dec 2009] (NCBI Entrez Gene Database, 4935)

Link: https://ncbi.nlm.nih.gov/gene/4935
Set type: gene perturbation
Association: gene-gene associations by differential expression of gene A following perturbation of gene B
Measurement: gene expression by L1000 assay

Increased expression (249):
SIRT3, PRR7, KCNJ16, CRABP2, MT1E, BEX1, PCLAF, PCNA, IFITM2, CA2, YTHDF1, IFITM3, GPR37, KRAS, AK4, ACTB, ADM, IFITM1, BBOX1, TYMS, H2AC6, SNAP25, BMP2, TUBA4A, CHI3L1,
SDC4, MT1HL1, PEG10, CDA, BTF3P11, CYTL1, MT1H, MAN2A1, EREG, PLK2, PITX1, GPR88, MT1X, IFRD2, TMEM126B, PDZK1, NHERF1, ANXA3, TUBB2B, TOX, WEE1, CKS2, MT1F, HPRT1, SULT1C2,
PKM, ZBTB43, CRABP1, ELOVL2, OXTR, RCAN1, AQP4, SLC2A5, TMEM243, TLK2, CITED2, CCNC, PPBP, DDX21, S100A10, SLC38A1, CA12, POLE2, MYL12B, HBEGF, MT1G, EIF5B, CDCA4, IL17RB, NEFM,
RGS10, ALB, SALL1, ZNF281, H2BC5, BDNF, H1-2, RASGRP1, GPI, TAGLN2, SMURF2, FOXG1, ASNS, DCK, LEPROT, E2F2, SLC16A1, RIC8A, IPO7, RIDA, MT2A, ETNPPL, UGT2A3, LRP2, PNMA2,
DNAJC15, PDCD10, STC2, ODC1, AKIRIN1, RNF24, KRT18, SNRPB, MET, OXA1L, AGT, COMMD8, CDKN2D, DYNLL1, RPRD1A, SH3TC1, RBM34, RAD23B, SLC6A14, FBXL12, TRIM22, TNFRSF12A, BRINP1, CCNA2, VAPA,
RFTN1, ADISSP, PLAAT4, DUSP2, TIGAR, YIPF5, TXNDC9, PLK1, DTNA, CAPG, NRGN, CBX4, MICB, MRPL19, KRT23, PGAM1, ORC1, GID8, CAPZA2, EGR1, PIN1, RPA3, KRT19, FOLR1, IL6R,
GTPBP8, NFKBIE, ADAT1, IMPA2, CTSV, CDK18, FXYD2, EEF1A2, AOC1, TGIF1, HSPA1A, PROM1, BST2, NRIP3, RYR3, PHLDA2, UBE2S, TSPAN5, ORM1, B3GNT2, BCAS4, GINS2, AREG, NPR3, SEZ6L2,
CD79B, SELENOP, SNRPD2, MED28, WWC1, GALNT6, GRIA2, CNTN1, LMNB1, PDZK1IP1, CRYAB, ZNF277, PHLDA1, TNNT1, KLHL7, LGI1, MAPT, DRAM1, CDC42, RGS13, NKX2-1, MOBP, CHRNA9, NINJ1, CEP55,
RTN2, RBM38, SIX3, SMAD3, TMEM135, NPM1, CLDN10, POLR2L, SNRPB2, PXDN, MYT1L, UGCG, GABRA2, IFIT3, EPAS1, PITX3, CRCT1, PUDP, ERF, P2RX5, CLSTN2, CTSB, GATAD2A, ALDH8A1, PTTG1IP,
KPNA2, NDUFB5, NPM3, SH3GL3, LRRC8D, SLC2A3, LUZP1, KLF7, INSL3, CDC20, MRPS12, HAVCR1, MAP3K7CL, SET, APOA2, RBM47, APOB, CDT1, POLR2D, GNA13, BET1, CLPX, TNC, CD9

Decreased expression (249):
S100A8, SRPX, DCN, S100A9, PDGFRA, RPS4Y1, TOX3, TLR4, APOD, IRS2, CFD, MLPH, SERPINF1, AGR2, PDZRN3, AEBP1, CD36, SERINC5, CTSK, STEAP1, CSTA, ADH1B, BHLHE41, GSTA4, ROBO1,
DEGS1, PIR, COL14A1, AKR1C3, CCR2, NR2F1, PMP22, KYNU, JCHAIN, CHRDL1, COX7A1, CYP1B1, HBB, RARRES2, SNAI2, SYNM, MYH11, SFRP4, DDR2, SEMA3C, COQ8A, GPX2, SORBS2, BCHE, MAF,
C7, SRC, CD99, IL1R1, DPT, AKR1C2, CLU, TMC5, NR0B1, AKR1C1, ADIRF, FABP4, CLGN, TBC1D8, PDGFRL, FBLN1, ASPN, HPGD, PPP3CA, CSGALNACT1, SORBS1, S100A7, STK10, TBX2, MCOLN1,
ECM2, CES1, AOC3, RNASE1, DST, ALOX5, SRGN, ABCA8, TSPAN8, CAV1, CAV2, LIMCH1, COLEC12, RNF144A, MPDZ, TMEM47, RAPSN, LPAR6, AKAP12, SCUBE2, LCN2, IGF1, AGTR1, PLXNB2, LEF1,
GPM6B, UPK1B, PBX3, EGFL6, MMP1, SPON2, TIMP3, MGP, CXCL12, CFH, MAOA, COL15A1, ELOVL5, MSMB, PLN, COL4A5, TMX4, COMT, OSR2, WFDC1, CEACAM6, NRCAM, GAS1, STON1, MFAP4,
NPEPL1, ZNF589, WLS, ZFPM2, TMEM204, NID2, CRELD2, TPPP3, KMO, SERPINA5, LMOD1, NID1, LAMB2, ABCG1, FBN1, ISLR, COL11A1, ACKR1, DOCK4, PBX1, RARRES1, TPM2, CD93, HAT1, TNS1,
TGFBI, LCK, SPARCL1, PALMD, ALCAM, SLIT2, LAMA4, FEZ1, OLFM4, PCGF2, CNPY3, MYCL, ADGRF5, KANK2, QPCT, C1orf115, AADAC, BGN, PLAT, ITGA4, MID1, CILP, CD14, EMP2, SORD,
CALD1, S100P, ID4, TSPO, QKI, TACC2, DNAJC12, OPN3, MUC5B, CX3CR1, DPYSL2, PERP, ACADVL, FASN, MEF2C, GPM6A, OLFML1, GIMAP4, TBX3, ITGB4, FCGR2B, BAG6, SDC1, GUSBP3, NVL,
COL21A1, LRRC15, UPK1A, MS4A6A, DES, ITPK1, TBC1D4, LTBP2, COL4A6, C2, KLF5, PRUNE2, CCL21, PTGIS, CCL19, SLPI, CTSF, MMP19, HSD17B4, TXNIP, SMTN, SMARCA2, FBLN5, GGA1, ADGRG2,
SERPINB9, CDH5, CCR1, COL6A1, PIP, NELL1, HLA-DRA, TGFBR3, MMP7, FCGBP, EMILIN1, HLA-DPA1, AQP9, NR2F2, BMI1, GNG11, AMIGO2, CNN1, SPON1, PRRX1, COL7A1, DAAM2, SLC12A2, RAMP1
